# guanfacine-2634

Organism: Homo sapiens
Source: Harmonizome dataset CMAP Signatures of Differentially Expressed Genes for Small Molecules
Set type: small molecule perturbation
Association: gene-small molecule associations by differential expression of gene following small molecule perturbation
Measurement: gene expression by microarray

Increased expression (97):
- ABCC3 (ATP binding cassette subfamily C member 3)
- ADAM22 (ADAM metallopeptidase domain 22)
- ALDH4A1 (aldehyde dehydrogenase 4 family member A1)
- AP2A2 (adaptor related protein complex 2 subunit alpha 2)
- AP3B2 (adaptor related protein complex 3 subunit beta 2)
- ARHGEF1 (Rho guanine nucleotide exchange factor 1)
- ATP6AP2 (ATPase H+ transporting accessory protein 2)
- ATP6V0A1 (ATPase H+ transporting V0 subunit a1)
- ATPAF2 (ATP synthase mitochondrial F1 complex assembly factor 2)
- BLZF1 (basic leucine zipper nuclear factor 1)
- BMP10 (bone morphogenetic protein 10)
- BMP5 (bone morphogenetic protein 5)
- CA4 (carbonic anhydrase 4)
- CACNB2 (calcium voltage-gated channel auxiliary subunit beta 2)
- CCDC198 (coiled-coil domain containing 198)
- CCDC40 (coiled-coil domain 40 molecular ruler complex subunit)
- CD3D (CD3 delta subunit of T-cell receptor complex)
- CD70 (CD70 molecule)
- CHRNA9 (cholinergic receptor nicotinic alpha 9 subunit)
- COL1A1 (collagen type I alpha 1 chain)
- CROCC (ciliary rootlet coiled-coil, rootletin)
- DGCR5 (DiGeorge syndrome critical region gene 5)
- DOK4 (docking protein 4)
- FGD1 (FYVE, RhoGEF and PH domain containing 1)
- FKBP1B (FKBP prolyl isomerase 1B)
- GLYR1 (glyoxylate reductase 1 homolog)
- GP1BB (glycoprotein Ib platelet subunit beta)
- GPATCH3 (G-patch domain containing 3)
- H1-6 (H1.6 linker histone, cluster member)
- HBEGF (heparin binding EGF like growth factor)
- HEG1 (heart development protein with EGF like domains 1)
- HFE (homeostatic iron regulator)
- HLA-DPA1 (major histocompatibility complex, class II, DP alpha 1)
- HLA-DRB6 (major histocompatibility complex, class II, DR beta 6 (pseudogene))
- HNRNPH1 (heterogeneous nuclear ribonucleoprotein H1)
- HTR4 (5-hydroxytryptamine receptor 4)
- ICA1 (islet cell autoantigen 1)
- ICAM2 (intercellular adhesion molecule 2)
- IFT27 (intraflagellar transport 27)
- INPP5B (inositol polyphosphate-5-phosphatase B)
- KCNN2 (potassium calcium-activated channel subfamily N member 2)
- KRT19P2 (keratin 19 pseudogene 2)
- LOC100129648
- MAP1A (microtubule associated protein 1A)
- MCM3AP (minichromosome maintenance complex component 3 associated protein)
- MFAP3L (microfibril associated protein 3 like)
- MGAT2 (alpha-1,6-mannosyl-glycoprotein 2-beta-N-acetylglucosaminyltransferase)
- MYF5 (myogenic factor 5)
- MYL7 (myosin light chain 7)
- NCALD (neurocalcin delta)
- NCS1 (neuronal calcium sensor 1)
- NPM3 (nucleophosmin/nucleoplasmin 3)
- NR6A1 (nuclear receptor subfamily 6 group A member 1)
- OAS2 (2'-5'-oligoadenylate synthetase 2)
- OBSCN (obscurin, cytoskeletal calmodulin and titin-interacting RhoGEF)
- OR10J1 (olfactory receptor family 10 subfamily J member 1)
- PAX5 (paired box 5)
- PDE4DIP (phosphodiesterase 4D interacting protein)
- PHLPP1 (PH domain and leucine rich repeat protein phosphatase 1)
- PIM2 (Pim-2 proto-oncogene, serine/threonine kinase)
- PITX2 (paired like homeodomain 2)
- PLA2G2A (phospholipase A2 group IIA)
- PLCD1 (phospholipase C delta 1)
- PML (PML nuclear body scaffold)
- PPARD (peroxisome proliferator activated receptor delta)
- PPEF1 (protein phosphatase with EF-hand domain 1)
- PPP2R2B (protein phosphatase 2 regulatory subunit Bbeta)
- PQBP1 (polyglutamine binding protein 1)
- PSMB9 (proteasome 20S subunit beta 9)
- PYY (peptide YY)
- QPCTL (glutaminyl-peptide cyclotransferase like)
- RAB36 (RAB36, member RAS oncogene family)
- RAB3A (RAB3A, member RAS oncogene family)
- RABEP2 (rabaptin, RAB GTPase binding effector protein 2)
- RARA (retinoic acid receptor alpha)
- RCHY1 (ring finger and CHY zinc finger domain containing 1)
- RGS12 (regulator of G protein signaling 12)
- RIF1 (replication timing regulatory factor 1)
- SBF1 (SET binding factor 1)
- SEMA3F (semaphorin 3F)
- SH2D1A (SH2 domain containing 1A)
- SIGLEC8 (sialic acid binding Ig like lectin 8)
- SKIC8 (SKI8 subunit of superkiller complex)
- SLC35E2A (solute carrier family 35 member E2A (pseudogene))
- SLC7A1 (solute carrier family 7 member 1)
- SNTA1 (syntrophin alpha 1)
- SPAG8 (sperm associated antigen 8)
- SWAP70 (switching B cell complex subunit SWAP70)
- TBXT (T-box transcription factor T)
- THOC5 (THO complex subunit 5)
- TMEM53 (transmembrane protein 53)
- TNFSF9 (TNF superfamily member 9)
- VAMP1 (vesicle associated membrane protein 1)
- VASH2 (vasohibin 2)
- VEGFA (vascular endothelial growth factor A)
- WIPF1 (WAS/WASL interacting protein family member 1)
- ZER1 (zyg-11 related cell cycle regulator)

Decreased expression (96):
- ABHD18 (abhydrolase domain containing 18)
- ADAT1 (adenosine deaminase tRNA specific 1)
- ARHGDIG (Rho GDP dissociation inhibitor gamma)
- ATP8B1 (ATPase phospholipid transporting 8B1)
- BTF3P12 (basic transcription factor 3 pseudogene 12)
- C5AR2 (complement C5a receptor 2)
- CCDC170 (coiled-coil domain containing 170)
- CCT6B (chaperonin containing TCP1 subunit 6B)
- CEP97 (centrosomal protein 97)
- CLCF1 (cardiotrophin like cytokine factor 1)
- CNNM1 (cyclin and CBS domain divalent metal cation transport mediator 1)
- CTDP1 (CTD phosphatase 1)
- CUL9 (cullin 9)
- DHRS3 (dehydrogenase/reductase 3)
- DLEU2 (deleted in lymphocytic leukemia 2)
- DNAJC22 (DnaJ heat shock protein family (Hsp40) member C22)
- EHHADH (enoyl-CoA hydratase and 3-hydroxyacyl CoA dehydrogenase)
- EMSY (EMSY transcriptional repressor, BRCA2 interacting)
- ERN2 (endoplasmic reticulum to nucleus signaling 2)
- ETAA1 (ETAA1 activator of ATR kinase)
- EVPL (envoplakin)
- FAAP24 (FA core complex associated protein 24)
- FILIP1L (filamin A interacting protein 1 like)
- GABPA (GA binding protein transcription factor subunit alpha)
- GINS4 (GINS complex subunit 4)
- GLCE (glucuronic acid epimerase)
- GLI3 (GLI family zinc finger 3)
- GNG4 (G protein subunit gamma 4)
- GOLM1 (golgi membrane protein 1)
- GRB7 (growth factor receptor bound protein 7)
- GTF2H3 (general transcription factor IIH subunit 3)
- GUSBP3 (GUSB pseudogene 3)
- H3C8 (H3 clustered histone 8)
- HOOK1 (hook microtubule tethering protein 1)
- HSD17B1 (hydroxysteroid 17-beta dehydrogenase 1)
- IRF1 (interferon regulatory factor 1)
- KLF3 (KLF transcription factor 3)
- KLHL26 (kelch like family member 26)
- LNPEP (leucyl and cystinyl aminopeptidase)
- LOC390998
- LRCH3 (leucine rich repeats and calponin homology domain containing 3)
- LY6D (lymphocyte antigen 6 family member D)
- LY6G6C (lymphocyte antigen 6 family member G6C)
- MAP9 (microtubule associated protein 9)
- MAST3 (microtubule associated serine/threonine kinase 3)
- MED15 (mediator complex subunit 15)
- METTL8 (methyltransferase 8, tRNA N3-cytidine)
- MTHFSD (methenyltetrahydrofolate synthetase domain containing)
- NBEAL2 (neurobeachin like 2)
- NOCT (nocturnin)
- PALS2 (protein associated with LIN7 2, MAGUK p55 family member)
- PDK1 (pyruvate dehydrogenase kinase 1)
- PELI1 (pellino E3 ubiquitin protein ligase 1)
- PGPEP1 (pyroglutamyl-peptidase I)
- PHGDH (phosphoglycerate dehydrogenase)
- PJA2 (praja ring finger ubiquitin ligase 2)
- PLEKHB1 (pleckstrin homology domain containing B1)
- POLL (DNA polymerase lambda)
- PRR14L (proline rich 14 like)
- PTDSS2 (phosphatidylserine synthase 2)
- PTPRG (protein tyrosine phosphatase receptor type G)
- RAB23 (RAB23, member RAS oncogene family)
- RASA2 (RAS p21 protein activator 2)
- ROBO1 (roundabout guidance receptor 1)
- RPS6KA4 (ribosomal protein S6 kinase A4)
- RRP9 (ribosomal RNA processing 9, U3 small nucleolar RNA binding protein)
- SERPINA5 (serpin family A member 5)
- SGK1 (serum/glucocorticoid regulated kinase 1)
- SIRT2 (sirtuin 2)
- SLC20A2 (solute carrier family 20 member 2)
- SLC26A6 (solute carrier family 26 member 6)
- SLC68A1 (solute carrier family 68 member 1)
- SLC8B1 (solute carrier family 8 member B1)
- SPSB1 (splA/ryanodine receptor domain and SOCS box containing 1)
- ST3GAL5 (ST3 beta-galactoside alpha-2,3-sialyltransferase 5)
- STX5 (syntaxin 5)
- SUPT5H (SPT5 homolog, DSIF elongation factor subunit)
- TAGLN (transgelin)
- THRAP3 (thyroid hormone receptor associated protein 3)
- TICAM1 (TIR domain containing adaptor molecule 1)
- TIMM50 (translocase of inner mitochondrial membrane 50)
- TRAPPC14 (trafficking protein particle complex subunit 14)
- TRIM16 (tripartite motif containing 16)
- TRMT2B (tRNA methyltransferase 2B)
- TUBGCP5 (tubulin gamma complex component 5)
- XAB2 (XPA binding protein 2)
- XPNPEP3 (X-prolyl aminopeptidase 3)
- XRCC2 (X-ray repair cross complementing 2)
- ZNF250 (zinc finger protein 250)
- ZNF324 (zinc finger protein 324)
- ZNF408 (zinc finger protein 408)
- ZNF573 (zinc finger protein 573)
- ZNF652 (zinc finger protein 652)
- ZNF654 (zinc finger protein 654)
- ZNF813 (zinc finger protein 813)
- ZXDC (ZXD family zinc finger C)
